# Posaconazole_LS 180

Organism: Homo sapiens
Source: Harmonizome dataset Tahoe Therapeutics Tahoe 100M Perturbation Atlas
Set type: drug perturbation
Association: gene-drug perturbation associations by differential expression of gene following drug perturbation
Measurement: gene expression by RNA-seq

Posaconazole perturbation in LS 180 cell line (Tahoe Therapeutics)

Increased expression (100):
CEMIP, NDRG1, FAM13A, GPRC5A, ANXA2, ITGA6, SCD, SPTBN1, TNFRSF10B, TXNIP, SLC7A11, HSPA5, FAT1, HSD17B12, PRELID2, LDHA, TNS4, RNF43, DSPP, PGK1, INSIG1, ENO1, FLNB, CCNY, FTH1,
EEF2, EZR, HSP90B1, PABPC1, ESYT2, EREG, PTPRR, SREBF2, TRIM2, HNRNPA1, HSP90AB1, P4HA1, ANXA11, DSCAM, FDPS, PRSS3, H1-0, MYH9, CD46, ACTN4, KRT8, EHF, ITPR2, GPHN, PPARG,
MED13L, FDFT1, CDH17, RREB1, PCDHB16, UBE2H, YWHAZ, ITGB1, HMGCS1, SHROOM3, FNDC3B, ERO1A, PIGR, ARHGAP32, KDM3A, FBXW7, PTPRJ, SLC2A1, EPCAM, SPRED2, SLC35A3, KRT18, PRAG1, ABHD2, CALR,
FHIP1A, TGFBR2, ZNF292, TIPARP, UBA6, ARHGAP26, WDR45B, ABHD17C, SHB, SLCO1B3, TPD52, CYP51A1, RBM39, DERA, TMEM41B, LMO7, CTNNB1, KMT2E, ADD3, PDIA4, LDLR, CDC42SE2, FNBP1L, LRRFIP1, MDM2

Decreased expression (100):
- PTMA (prothymosin alpha)
- CD55 (CD55 molecule (Cromer blood group))
- TPT1 (tumor protein, translationally-controlled 1)
- MYO1E (myosin IE)
- ACTG1 (actin gamma 1)
- RPS6 (ribosomal protein S6)
- TMSB10 (thymosin beta 10)
- RPS8 (ribosomal protein S8)
- NPSR1 (neuropeptide S receptor 1)
- HSP90AA1 (heat shock protein 90 alpha family class A member 1)
- EGFR (epidermal growth factor receptor)
- EXT1 (exostosin glycosyltransferase 1)
- RPLP2 (ribosomal protein lateral stalk subunit P2)
- SLCO1B3-SLCO1B7 (SLCO1B3-SLCO1B7 readthrough)
- RPL9 (ribosomal protein L9)
- VCL (vinculin)
- GREB1L (GREB1 like retinoic acid receptor coactivator)
- RPL35A (ribosomal protein L35a)
- LOC102724023 (glutamine amidotransferase class 1 domain containing 3B)
- PTPRK (protein tyrosine phosphatase receptor type K)
- POTEF (POTE ankyrin domain family member F)
- SLC35F3 (solute carrier family 35 member F3)
- TFF1 (trefoil factor 1)
- ZC3HAV1 (zinc finger CCCH-type containing, antiviral 1)
- RPS29 (ribosomal protein S29)
- CCND1 (cyclin D1)
- ANTXR2 (ANTXR cell adhesion molecule 2)
- ALCAM (activated leukocyte cell adhesion molecule)
- CATSPERB (catsper channel auxiliary subunit beta)
- CDK13 (cyclin dependent kinase 13)
- PTPRB (protein tyrosine phosphatase receptor type B)
- PRG2 (proteoglycan 2, pro eosinophil major basic protein)
- IER3 (immediate early response 3)
- ASH1L (ASH1 like histone lysine methyltransferase)
- HERC4 (HECT and RLD domain containing E3 ubiquitin protein ligase 4)
- SOX4 (SRY-box transcription factor 4)
- INTS6 (integrator complex subunit 6)
- B4GALNT3 (beta-1,4-N-acetyl-galactosaminyltransferase 3)
- PMEPA1 (prostate transmembrane protein, androgen induced 1)
- MAML3 (mastermind like transcriptional coactivator 3)
- ISG15 (ISG15 ubiquitin like modifier)
- OGDH (oxoglutarate dehydrogenase)
- RPL37A (ribosomal protein L37a)
- POF1B (POF1B actin binding protein)
- SVIL (supervillin)
- RPL31 (ribosomal protein L31)
- LARP1B (La ribonucleoprotein 1B)
- ASCC3 (activating signal cointegrator 1 complex subunit 3)
- MBNL1 (muscleblind like splicing regulator 1)
- SLC38A2 (solute carrier family 38 member 2)
- DEK (DEK proto-oncogene)
- CCDC91 (coiled-coil domain containing 91)
- TBCA (tubulin folding cofactor A)
- HMGB1 (high mobility group box 1)
- PATJ (PATJ crumbs cell polarity complex component)
- ZSWIM6 (zinc finger SWIM-type containing 6)
- PSD3 (pleckstrin and Sec7 domain containing 3)
- MT2A (metallothionein 2A)
- VCAN (versican)
- ZCCHC7 (zinc finger CCHC-type containing 7)
- DNAJA1 (DnaJ heat shock protein family (Hsp40) member A1)
- SIK3 (SIK family kinase 3)
- S100A6 (S100 calcium binding protein A6)
- GULP1 (GULP PTB domain containing engulfment adaptor 1)
- EIF5B (eukaryotic translation initiation factor 5B)
- PHLDB2 (pleckstrin homology like domain family B member 2)
- RPS27A (ribosomal protein S27a)
- GNB1 (G protein subunit beta 1)
- AHI1 (Abelson helper integration site 1)
- LAMA4 (laminin subunit alpha 4)
- F3 (coagulation factor III, tissue factor)
- RPLP1 (ribosomal protein lateral stalk subunit P1)
- CADPS2 (calcium dependent secretion activator 2)
- RPS19 (ribosomal protein S19)
- HMGA2 (high mobility group AT-hook 2)
- AEBP2 (AE binding protein 2)
- STXBP5 (syntaxin binding protein 5)
- RPL28 (ribosomal protein L28)
- TUBA1B (tubulin alpha 1b)
- KLK10 (kallikrein related peptidase 10)
- RPL8 (ribosomal protein L8)
- RPS21 (ribosomal protein S21)
- TUBB4B (tubulin beta 4B class IVb)
- SMCHD1 (structural maintenance of chromosomes flexible hinge domain containing 1)
- FAF1 (Fas associated factor 1)
- DSTN (destrin, actin depolymerizing factor)
- ANO1 (anoctamin 1)
- MTHFD1L (methylenetetrahydrofolate dehydrogenase (NADP+ dependent) 1 like)
- N4BP2L2 (NEDD4 binding protein 2 like 2)
- UGGT2 (UDP-glucose glycoprotein glucosyltransferase 2)
- HSPG2 (heparan sulfate proteoglycan 2)
- SAMD5 (sterile alpha motif domain containing 5)
- PITPNC1 (phosphatidylinositol transfer protein cytoplasmic 1)
- HEATR5A (HEAT repeat containing 5A)
- SAMD4A (sterile alpha motif domain containing 4A)
- FBXO11 (F-box protein 11)
- COG5 (component of oligomeric golgi complex 5)
- ATP1B1 (ATPase Na+/K+ transporting subunit beta 1)
- CUX1 (cut like homeobox 1)
- RPL38 (ribosomal protein L38)
